Organism: Homo sapiens
Source: Harmonizome dataset Tahoe Therapeutics Tahoe 100M Perturbation Atlas
Set type: drug perturbation
Association: gene-drug perturbation associations by differential expression of gene following drug perturbation
Measurement: gene expression by RNA-seq

Increased expression (100):
SERPINE1, COL6A3, ADM, VEGFA, NDRG1, HLA-B, MYH9, GBE1, HLA-A, BNIP3, MAGI2, SMAD3, IGFBP3, KCNMA1, P4HB, NAV2, ZMIZ1, PGK1, TRIO, APLP2, AGAP1, SRRM2, LRRFIP1, HIVEP2, PLOD2,
EEF1A1, GRIN2A, PLIN2, ZNF292, B2M, P4HA1, PFKFB3, LDHA, AKAP12, IGFN1, HSP90B1, HSP90AB1, SQSTM1, BACE2, LOC112694756, IMMP2L, MSN, STC1, PDE10A, EIF1, FTH1, EEF2, STC2, MMP12, TRAM2,
HSPA8, MACF1, C6orf62, GAPDH, C3, PRELID2, CEP250, RND3, LOXL2, ARRDC3, SDK1, RUNX1, SPTBN1, ARFGEF3, MT2A, MLPH, EGFR, OPTN, SHB, SLC2A1, HDAC9, CDCP1, PHF21A, TPM3, BNIP3L,
FNDC3B, SFTPA2, FAM13A, HILPDA, TNS3, MYO10, ITGA5, PPP1R15A, BASP1, FAM219A, GALNT2, PPARD, ERO1A, SMYD3, SLC2A3, HNRNPA1, VAC14, TANC2, COL6A2, HLA-C, DEPP1, PCBP2, EGR1, RBFOX1, PDIA3

Decreased expression (100):
- VIM (vimentin)
- VCL (vinculin)
- MARCKS (myristoylated alanine rich protein kinase C substrate)
- DCBLD2 (discoidin, CUB and LCCL domain containing 2)
- FN1 (fibronectin 1)
- IER3 (immediate early response 3)
- RPS24 (ribosomal protein S24)
- EXT1 (exostosin glycosyltransferase 1)
- HIF1A (hypoxia inducible factor 1 subunit alpha)
- PTMA (prothymosin alpha)
- PNRC1 (proline rich nuclear receptor coactivator 1)
- BICC1 (BicC family RNA binding protein 1)
- TPT1 (tumor protein, translationally-controlled 1)
- HSPA5 (heat shock protein family A (Hsp70) member 5)
- PHLDB2 (pleckstrin homology like domain family B member 2)
- ZFAND3 (zinc finger AN1-type containing 3)
- SCD (stearoyl-CoA desaturase)
- ACSL4 (acyl-CoA synthetase long chain family member 4)
- TMSB10 (thymosin beta 10)
- THBS1 (thrombospondin 1)
- FRMD4A (FERM domain containing 4A)
- SOD2 (superoxide dismutase 2)
- GNAS (GNAS complex locus)
- PALLD (palladin, cytoskeletal associated protein)
- ARL6IP1 (ARL6 interacting reticulophagy regulator 1)
- KDM3A (lysine demethylase 3A)
- GLIS3 (GLIS family zinc finger 3)
- ANXA2 (annexin A2)
- SLC38A2 (solute carrier family 38 member 2)
- WTAP (WT1 associated protein)
- TPM4 (tropomyosin 4)
- NUCKS1 (nuclear casein kinase and cyclin dependent kinase substrate 1)
- SMURF2 (SMAD specific E3 ubiquitin protein ligase 2)
- KLF6 (KLF transcription factor 6)
- NAP1L1 (nucleosome assembly protein 1 like 1)
- TKT (transketolase)
- COL1A1 (collagen type I alpha 1 chain)
- SRGN (serglycin)
- RPS21 (ribosomal protein S21)
- MORF4L2 (mortality factor 4 like 2)
- RPL32 (ribosomal protein L32)
- NABP1 (nucleic acid binding protein 1)
- SP100 (SP100 nuclear body protein)
- ZSWIM6 (zinc finger SWIM-type containing 6)
- RPS4X (ribosomal protein S4 X-linked)
- SLC38A1 (solute carrier family 38 member 1)
- RASAL2 (RAS protein activator like 2)
- ARID4B (AT-rich interaction domain 4B)
- TMEM123 (transmembrane protein 123)
- ITCH (itchy E3 ubiquitin protein ligase)
- TUBB (tubulin beta class I)
- AKT3 (AKT serine/threonine kinase 3)
- ZNF207 (zinc finger protein 207)
- RPL19 (ribosomal protein L19)
- RAD21 (RAD21 cohesin complex component)
- P4HA2 (prolyl 4-hydroxylase subunit alpha 2)
- RPL26 (ribosomal protein L26)
- ITGB1 (integrin subunit beta 1)
- FTL (ferritin light chain)
- MAPK8 (mitogen-activated protein kinase 8)
- CUL4B (cullin 4B)
- CALM2 (calmodulin 2)
- IFI16 (interferon gamma inducible protein 16)
- IFIT3 (interferon induced protein with tetratricopeptide repeats 3)
- RPL36A (ribosomal protein L36a)
- TRPC4AP (transient receptor potential cation channel subfamily C member 4 associated protein)
- AP3B1 (adaptor related protein complex 3 subunit beta 1)
- ARHGAP5 (Rho GTPase activating protein 5)
- SPARC (secreted protein acidic and cysteine rich)
- POTEF (POTE ankyrin domain family member F)
- MKI67 (marker of proliferation Ki-67)
- RBM39 (RNA binding motif protein 39)
- RTN4 (reticulon 4)
- DCBLD1 (discoidin, CUB and LCCL domain containing 1)
- DENND5A (DENN domain containing 5A)
- SERINC1 (serine incorporator 1)
- RPL35A (ribosomal protein L35a)
- RPLP1 (ribosomal protein lateral stalk subunit P1)
- RPLP0 (ribosomal protein lateral stalk subunit P0)
- PARP14 (poly(ADP-ribose) polymerase family member 14)
- STRN3 (striatin 3)
- KPNB1 (karyopherin subunit beta 1)
- GNB1 (G protein subunit beta 1)
- TFPI (tissue factor pathway inhibitor)
- SFRP1 (secreted frizzled related protein 1)
- SMAD2 (SMAD family member 2)
- SDC4 (syndecan 4)
- RIGI (RNA sensor RIG-I)
- RPL6 (ribosomal protein L6)
- TMEM263 (transmembrane protein 263)
- MARCHF6 (membrane associated ring-CH-type finger 6)
- RHEB (Ras homolog, mTORC1 binding)
- DIAPH3 (diaphanous related formin 3)
- TRIP12 (thyroid hormone receptor interactor 12)
- SBF2 (SET binding factor 2)
- NPR2 (natriuretic peptide receptor 2)
- RPL23 (ribosomal protein L23)
- SLC25A5 (solute carrier family 25 member 5)
- CAVIN1 (caveolae associated protein 1)
- STAU1 (staufen double-stranded RNA binding protein 1)

Gene set: Raltitrexed_SNU-423
Raltitrexed perturbation in SNU-423 cell line (Tahoe Therapeutics)
